Organism: Homo sapiens
Source: Enrichr library LINCS L1000 Chem Pert
Set type: genes differentially expressed after treatment with a drug or compound
Resource: https://clue.io/

Up-regulated or higher (175):
GCC2, LAMA3, RABGAP1L, SAT1, KLHL24, HECA, RBKS, NDRG1, EPB41L4B, ATP9A, GPX3, H2AC6, MTMR11, HEY1, UCP2, ARMCX1, ORAI3, FOXO4, MAF, HLA-DQA1, DNAJB2, ERBB3, MXI1, BNIP3L, PJA2,
SCD5, SCNN1A, DECR1, RAB29, PRR15L, CEBPA, BIRC3, TSC22D3, FGFR2, IFI44, BAZ2B, SLC3A1, MTSS1, SCGB2A1, GULP1, PROS1, SLPI, TPP1, PSMB9, IFI27, FEZ1, HERC6, CMAHP, MME, FUCA1,
YPEL5, SOX4, PLAAT4, H2BC5, CCN3, RAB9A, ACKR3, MX2, ELF3, BTG1, PIK3R1, KLF5, NUPR1, DEFB1, TOX, ASAH1, MVP, RGS1, WFDC2, RARRES1, PGGHG, PBXIP1, SESN1, FOSL2, ZKSCAN1,
ST6GALNAC2, IRF7, TRIM22, FABP4, SCPEP1, DEPP1, FXYD3, HTATIP2, MMP7, BBS1, AMACR, SH3BGRL, DDX60, CTSA, SEL1L3, ARMCX3, ANK3, ADAM28, ISG20, OPTN, STAP2, PTPRK, GOLPH3L, IRS2, IL32,
EFHC1, CFB, PHYH, TNFSF10, DDIT4, EFNA1, VNN1, CTSS, PIK3R3, CLIC5, TSPAN1, WDR19, LCN2, HLA-E, F13A1, PIK3IP1, IFIT1, SLC44A4, IFI6, HBP1, SLC4A4, SH3YL1, PSMB8, HMOX1, RSRP1,
CDKN1C, VTCN1, FCGBP, ADH1C, BDH2, NMRK1, TMC5, SLC26A2, ZNF277, SLC15A2, HBB, CBLB, WIPI1, DDX17, GRAMD2B, HMGCL, IRF9, LY75, TP53TG1, ABCA1, PBLD, QPRT, VAMP8, RNASET2, PDZK1,
GLUL, REG1A, CAT, CAPN1, FAM107A, PROM1, IGBP1, TTC39A, GRAMD1C, FNBP1L, KCNMA1, SLC35E2B, KLHL9, ALDOC, NAT1, ABCG1, PDZK1IP1, TXNIP, AOC1, ISG15, LXN, FOXO3, GABRP, CCNG2, PDCD4

Down-regulated or lower (141):
ABCE1, ADORA2B, ALDOA, AQP3, ASF1B, ASPM, ATAD2, AURKA, BIRC5, BOP1, BYSL, C1QBP, CCDC85B, CCNA2, CD320, CDC20, CDC25A, CDC45, CDC6, CDCA3, CDK1, CDKN3, CENPA, CENPF, CENPU,
CHEK1, CHEK2, CSE1L, CTNNAL1, CTPS1, CTSZ, DDX21, DKK1, DLC1, DLGAP5, DLK1, DTL, DUSP6, ECT2, EGR2, EIF1AX, EIF2S1, EIF4EBP1, ELOVL6, ENC1, ENO1, EREG, ESPL1, EXO1, FABP5,
FEN1, FN1, FOSL1, FOXM1, GAL, GINS1, GINS2, GTSE1, H2AX, HJURP, HMGB2, HOPX, HPRT1, HSPA8, HSPD1, IARS1, IARS2, IER3, IFRD2, INPP1, IPO5, ITGB5, KIF20A, KRT13, KRT18,
LMNB2, MAD2L1, MCM10, MCM3, MCM4, MCM5, MCM7, MELK, MKI67, MMP9, MRTO4, MTCL1, MYBL1, MYBL2, MYC, MYLK, NCAPH, NETO2, NME1, NOLC1, NOP16, NPM3, ODC1, PA2G4, PAICS,
PBK, PFAS, PGAM1, PHLDA1, PHLDA2, PITX1, PLK1, PNP, PPAT, PPRC1, PRC1, PRMT1, PTGS2, PUS7, PYCR1, RAD51, RANBP1, RFC2, RFC3, RRM2, RRP15, RRS1, SNRPB, SPRY4, SRM,
TACC3, TIAM1, TIPIN, TMEM158, TOP2A, TPM4, TPX2, TRIP13, TSPAN4, TSR1, TYMS, UBE2C, UBE2S, UCK2, UPP1, WDR12

Gene set: LJP005 HT29 24H-AZD-8330-3.33
